Silenced gene: INTS1
Species: Homo sapiens
Database: CM4AI KOLF21J CRISPRi Gene Perturbation Atlas, Harmonizome

Up-regulated genes (241):
PRSS21, AKR7A3, ST18, PRR18, GSTT4, LILRB3, RGL3, ST3GAL1, SLC38A8, CD69, WFDC6, MRM2, SP140L, UNC93A, NTNG2, HCK, RTL5, ENDOU, OR10AG1, CRIP1, TLDC2, TMEM88, GPR83, AGAP2, NRSN1,
VCX3B, INO80B, VAX2, SPAAR, PLA2G4A, ACTL8, TNFAIP3, FKBP1C, PSORS1C1, GDPD2, RAB2A, MTPN, ERP29, STAB1, SPDYE18, CIROZ, BTG4, APBB3, CNTN6, CCDC178, TREML1, POMK, CD38, LHX1, OBSCN,
PMCH, NHLRC4, RGSL1, STK33, CD5, MARCOL, ZNF471, UBXN7, LRRC24, SPEF2, TCN1, GALNT9, RGS18, CYBA, HHAT, ATOH7, TMT1B, PDE4D, GUCY2F, ADCY10, UTS2, MUL1, PGLYRP2, ZNF567, TMPRSS11F,
UPK1A, IHO1, MR1, KIF2B, SLC5A8, BACE2, CSAG3, PTGDR, MRPL10, TBX20, TMEM132E, SCN10A, GDF10, EDN2, TIGD6, HTD2, CMTM1, PDE7B, C2CD4B, ABHD6, FBXO40, INPP5A, MXRA8, RHCG, PARP10,
ZNF503, TOMT, TRPC7, OPRK1, ASCL3, CELF6, KIF13B, GP1BB, TUBA8, TMOD1, OR51M1, FOXI2, SLC6A18, GRAP, S1PR3, THEMIS, ITGAD, ACSL3, TEX12, CFAP100, HAPSTR2, IDH3B, OPN1SW, SIM2, MGAT4D,
TCEANC, BTN3A3, FPR1, TRABD2A, OR7D2, ZBTB41, TRIM42, SERPINB8, HDAC9, TIMM22, TEX261, GADD45B, LAIR1, USP26, CYP3A4, TMIGD3, CTF1, CTXND1, TICAM1, FBXO46, SMPX, P2RY6, GOLGA8N, OR52E5, RNF214,
TNFRSF6B, COL15A1, TMEM86B, CXorf65, APIP, GPR6, FOXP2, CD226, CELF3, TICRR, VN1R1, TGM5, ELAPOR1, KLF1, OR9Q1, CNTF, S100A14, RNASE1, OPRL1, MYO16, CD37, PIGG, TAS2R19, PROCR, CERCAM,
WBP1L, OTOF, MAGIX, SURF6, TRRAP, ZNF341, GREP1, POTEI, CPO, SMIM36, CSNK2A3, CYP4F12, RABIF, PTPRG, CASQ1, TMEM63C, SIRT6, LMAN2L, INPP5B, ADRA1B, XAF1, ZBED6, SLC46A2, DSC1, TEX19,
ACVRL1, C8orf48, NRCAM, SIT1, SMIM41, CLHC1, SPAG4, RYBP, OR1C1, ZC3H11D, HMX1, SUPT16H, PNMA5, MOBP, SHH, SLC22A8, GPR68, SLC32A1, GUCY1B1, DSEL, PXT1, PROC, CHI3L2, PCDHB7, FOXS1,
LYZL1, CRB1, EXOC3L4, KASH5, HTR1E, MRLN, IRX4, SPMIP9, HPR, SPAG8, TEX53, STT3B, PACS2, SCX, MEIOB, LY6L
